Organism: Homo sapiens
Source: Harmonizome dataset LINCS L1000 CMAP CRISPR Knockout Consensus Signatures
Set type: gene perturbation
Association: gene-gene associations by differential expression of gene A following perturbation of gene B
Measurement: gene expression by L1000 assay

Increased expression (250):
SSBP2, TXNIP, IMPA2, MAP7, OLFM1, PBX1, INSIG1, SORL1, PLK1, DLGAP5, PCSK1, CLU, AKR7A2, SMC1A, RAB20, AKAP7, BIRC5, ATP8A1, KIF20A, CHEK2, PRUNE2, POLE2, CCNA2, LMNB1, PRKACB,
NTS, HADHA, CCNB2, DPYD, GINS2, HOXC6, PBK, GAPDH, CPS1, MAP3K5, SLC3A1, DLK1, NUDT11, ASF1B, NRGN, NEK2, FGFR3, LEPR, NUSAP1, PSRC1, SLC37A4, SPC25, OIP5, RPS5, GRB14,
TRMT5, CASP2, LBR, ITGAE, PTPRN2, DCK, HMGB3, SDC2, TDP1, MYCN, LGALS13, TMT1A, HMGN5, CDK1, HBB, AMD1, SPINK2, PTTG1, ELOVL6, SCAMP1, IQGAP2, NUDT21, DCXR, SEPHS1, SELENOP,
DHFR, KIF1B, STMN1, ASH2L, TMEM168, PCP4, PLSCR4, REEP1, CDCA3, TMEM106C, RPA3, SAP30, RLIG1, FBXO5, LIG1, PAFAH1B3, ZNF226, LMO3, DEK, TOP2A, CNR1, KLHL23, CDCA4, ACAT2, HS2ST1,
HMGB1, COQ2, RAD23B, TGFBR2, TAF15, ASCL1, TFF3, PRMT1, NANOG, HMGN2, SELL, PRDX2, LANCL1, MANSC1, XYLT1, NEIL3, COMMD10, FTO, BUB1, ABHD10, RACGAP1, SSX2IP, PIMREG, NCAPD3, NR2F2,
ARPC5, ICMT, IDH2, AKR7A3, HMGB2, GCA, TAF9B, HNRNPL, RANBP1, RNASEH2A, HELLS, MAP2K6, PRC1, GPR183, MAOA, ASPM, ANXA6, BCLAF1, KIF15, NCAPG2, LTA4H, HMMR, CKAP2, KIF11, PRIM1,
H2AX, ENO1, DAPK1, SLC15A2, AUTS2, LPCAT1, RMI1, RAB40B, GINS1, CRYL1, CEP43, GPM6A, ARB2A, TMEM47, NREP, GALNT12, ALDH1A2, PELI2, TFDP1, EPCAM, FOXM1, NUCKS1, ITGB3BP, MAD2L1, AGR2,
MCM6, LGALS1, CIT, ALDOC, ADAM28, GUCY1B1, CSRP3, NPR3, FBP1, UAP1, TCIM, GRAMD1C, GSTM3, THYN1, RERE, ASRGL1, B3GNT1, SPA17, PSIP1, PCGF2, LSM2, KIF4A, ZNF432, CDKN3, DDHD2,
COPS4, RPL13, TIA1, AURKB, NEFH, AURKA, BLNK, XPO7, CAMK2N1, TMPO, MANEA, PPP2R5C, PDE4D, BRCA1, PPA2, CENPF, BMP6, HHEX, GRIA2, TRIP13, TPX2, NQO1, C7, FLOT2, CDC25C,
CEP55, SLC2A4RG, AGPAT5, IFT52, PRKCB, PIK3R1, SRC, SPINT2, DNMT3B, MLF1, SAMSN1, DMD, UBE2S, DCPS, PROM1, TMEM14A, ELP4, EML4, BCL2, MEX3D, DIXDC1, CEP70, SYNGR3, PRKD3, ALDH9A1

Decreased expression (248):
KRT14, HSPA1A, IFI27, CHAC1, SPRED2, HMOX1, CDKN1A, FABP4, AZGP1, PLAAT3, MX1, TM4SF1, CXCL10, KRT5, RND3, PLK2, KRT17, GADD45A, MXRA5, ASS1, INHBA, CFB, THBS2, GNAS, STC2,
MVP, H2BC5, ANXA1, SNAI2, CRYAB, IFIT1, ATF3, MET, ZNF91, IFIT3, MIR22HG, TNFSF10, ASPN, JAG1, GPRC5A, ASNS, COL5A2, CSRP2, ECM1, RPS4Y1, SLC38A1, S100A2, EGFL6, AREG, MMP11,
GJA1, TRIM22, DSP, ISG20, TNFRSF10B, INHBB, TFPI2, CST1, HSPB8, AMOTL2, APOD, EIF1AY, SERPINB5, ISG15, LBH, TIMP3, SULT1C2, EMP1, CTSK, FN1, NUPR1, FHL2, DNAJB2, LGALS3BP, CXCL8,
BEX4, IFI6, GPNMB, IRF7, WARS1, INPP4B, IL1RN, IER5, CEBPB, GNAI1, PPP1R15A, ADM, FABP5, PRSS23, DUSP5, ZNF281, EPHA2, KLK10, NPEPL1, RGCC, COL15A1, KRT6A, POSTN, CFD, PLIN2,
SPRR2B, PLVAP, RSAD2, HSPH1, TNFRSF12A, CXCL11, C1S, CLTB, MYO1B, CRABP2, RRAGC, IFI44L, RTCA, NUAK1, PERP, KRT16, ANKRD11, EGR1, SLC30A1, KANK1, DNAJB1, LAMC2, PEG10, COL6A2, MT1X,
TPSAB1, TXLNA, ITGA3, HSPA2, SCPEP1, TRIP6, PPARG, FILIP1L, SERPINB2, IGF1R, CTSD, TNS3, TUBB2A, TIPARP, IFRD1, KRT7, SLC20A1, CA2, CEACAM1, IL6R, IGF2R, FBXW7, KRT15, ENAH, DYNLL1,
CADM1, CRCT1, SFRP4, HSPA6, VEGFA, NEAT1, CEL, BTG3, RBMS1, TSPAN4, SPRR1B, RHCG, FNDC3B, JMJD6, LRRC15, COL11A1, KRT6B, HLA-DQA1, OSBPL2, G0S2, SQSTM1, SCGB2A1, AMIGO2, CCN2, FMOD,
RRAGD, CXCL9, METRN, SIRPA, CITED2, CD55, RFTN1, GTPBP2, ZMAT3, IPO13, KDM5D, AKR1B1, DDIT3, H2AC6, RRAD, KRT23, FLT1, TRIM29, PYCARD, ID3, UCHL1, KLF6, MYC, SCGB2A2, CLIC5,
EHD3, COL10A1, PARP12, TAP1, MAP1LC3B, RBM34, RPS27L, SGK1, SERPINA5, ZC3H15, AMDHD2, POLDIP2, ASPH, CXCL13, JUNB, SERPINB8, GEM, TCTA, KLK5, CXCL14, LIF, DNAJA1, MLLT11, MDK, RUNX1,
OAS1, SPATA20, MITF, COL9A2, CALML5, CNN3, WDR45, GDF15, RAPGEF2, PHLDA3, KRT81, AQP3, CIAO3, PKD1P1, PLAU, ACTA2, IRF9, UCP2, GBA1LP, OSBPL10, SPRR1A, HPGD, USP47

Gene list: PPP2R2D
protein phosphatase 2, regulatory subunit B, delta.  (NCBI Entrez Gene Database, 55844)
Link: https://ncbi.nlm.nih.gov/gene/55844
